Gene set: LJP005 HS578T 3H-WH-4-025-10
Species: Homo sapiens
Database: Enrichr library LINCS L1000 Chem Pert
Set type: genes differentially expressed after treatment with a drug or compound
Resource: https://clue.io/

Up-regulated or higher (41):
- GJA1 (gap junction protein alpha 1)
- MAN1A1 (mannosidase alpha class 1A member 1)
- LYPD3 (LY6/PLAUR domain containing 3)
- SOX4 (SRY-box transcription factor 4)
- GAS1 (growth arrest specific 1)
- RRAGD (Ras related GTP binding D)
- HMOX1 (heme oxygenase 1)
- GALNT12 (polypeptide N-acetylgalactosaminyltransferase 12)
- MTUS1 (microtubule associated scaffold protein 1)
- HPGD (15-hydroxyprostaglandin dehydrogenase)
- ID2 (inhibitor of DNA binding 2)
- PLA2G2A (phospholipase A2 group IIA)
- RAD23B (RAD23 nucleotide excision repair protein B)
- RHCG (Rh family C glycoprotein)
- CXCL5 (C-X-C motif chemokine ligand 5)
- SIK1 (salt inducible kinase 1)
- KRT13 (keratin 13)
- TSC22D3 (TSC22 domain family member 3)
- LY6D (lymphocyte antigen 6 family member D)
- SELENOP (selenoprotein P)
- SERPINB4 (serpin family B member 4)
- NFIL3 (nuclear factor, interleukin 3 regulated)
- CA12 (carbonic anhydrase 12)
- SOD2 (superoxide dismutase 2)
- SPRR1A (small proline rich protein 1A)
- IKZF1 (IKAROS family zinc finger 1)
- ACSL5 (acyl-CoA synthetase long chain family member 5)
- TRIM29 (tripartite motif containing 29)
- ADAM12 (ADAM metallopeptidase domain 12)
- THAP11 (THAP domain containing 11)
- COL5A2 (collagen type V alpha 2 chain)
- SPON2 (spondin 2)
- DDIT4 (DNA damage inducible transcript 4)
- S100A7 (S100 calcium binding protein A7)
- SERPINB3 (serpin family B member 3)
- CEACAM5 (CEA cell adhesion molecule 5)
- PSD3 (pleckstrin and Sec7 domain containing 3)
- GLUL (glutamate-ammonia ligase)
- SERPINB13 (serpin family B member 13)
- BTN3A3 (butyrophilin subfamily 3 member A3)
- S100A9 (S100 calcium binding protein A9)

Down-regulated or lower (50):
ADRB2, ALCAM, AMOTL2, ARHGAP29, CCL2, CCN1, CCN2, CCND1, CDH2, CDKN1C, CEBPA, DEGS1, DKK1, DUSP14, DUSP6, EDN1, EFNB2, EGR2, FOLR1, FOSL1, GADD45A, GADD45B, HBEGF, HDAC9, HMGA2,
IER3, IFI27, IFIT1, ISG15, JCHAIN, KRT18, LDOC1, LIMCH1, LRIG1, MX1, MYC, PFKP, PHLDA1, PHLDA2, PLK2, PMAIP1, SLIT2, SOX9, SPP1, SRSF6, TFPI2, TGFBR2, THBS1, TLR4, UCP2
